Organism: Homo sapiens
Source: Harmonizome dataset Tahoe Therapeutics Tahoe 100M Perturbation Atlas
Set type: drug perturbation
Association: gene-drug perturbation associations by differential expression of gene following drug perturbation
Measurement: gene expression by RNA-seq

Increased expression (100):
AKAP12, EEF2, POLR2A, GRAMD1B, SMAD3, NCAPD2, RPL7A, DDX39B, HSPA8, MYH9, MACF1, KPNA4, SETD5, HIVEP2, ACTN1, EGR1, YBX3, COPA, ERRFI1, ASAP1, FTH1, DOCK5, RAB7A, EIF4B, FLNA,
SRRM2, NTSR1, ERC1, RPL3, HOOK2, MKI67, ACTG1, KMT2D, PLEC, CTTN, RPL4, CCNL1, SF3A1, RPN1, YWHAZ, KRT18, CAPRIN2, GFPT1, ARPC2, ATP11A, STK4, EIF3D, ANKRD36, ANKRD11, THRAP3,
FLOT1, BAZ2A, ANO6, KHDC4, FMNL2, GON4L, SAMD4A, NOTCH2, WWTR1, CSNK1A1, HELZ, ARHGEF11, SHB, CRIM1, PTPRN2, IQGAP3, CUL4A, DCTN1, NFE2L1, UBR4, MARCHF4, DDAH1, TMEM41B, UBAP2L, CTIF,
ELL2, BRD2, NPM1, ADAM17, DDX17, PRPF8, SRGAP1, EEF1A1, PIP5K1A, KDM6B, TXNRD1, EIF3A, LOXL2, PTK2, ANKRD36B, EIF4H, WIPF2, CLTC, SNX9, PAFAH1B1, PPFIBP1, COPG1, ZBTB25, ZC3H13, SUPT5H

Decreased expression (100):
- GAPDH (glyceraldehyde-3-phosphate dehydrogenase)
- HSPA5 (heat shock protein family A (Hsp70) member 5)
- TFPI2 (tissue factor pathway inhibitor 2)
- HSP90AB1 (heat shock protein 90 alpha family class B member 1)
- HSP90B1 (heat shock protein 90 beta family member 1)
- CANX (calnexin)
- PRKDC (protein kinase, DNA-activated, catalytic subunit)
- TMSB10 (thymosin beta 10)
- HSP90AA1 (heat shock protein 90 alpha family class A member 1)
- RBM39 (RNA binding motif protein 39)
- PARP14 (poly(ADP-ribose) polymerase family member 14)
- PFN1 (profilin 1)
- CALM2 (calmodulin 2)
- TPI1 (triosephosphate isomerase 1)
- STAT1 (signal transducer and activator of transcription 1)
- NIPBL (NIPBL cohesin loading factor)
- MED13L (mediator complex subunit 13L)
- ATP1B3 (ATPase Na+/K+ transporting subunit beta 3)
- CSDE1 (cold shock domain containing E1)
- EIF2AK2 (eukaryotic translation initiation factor 2 alpha kinase 2)
- HNRNPU (heterogeneous nuclear ribonucleoprotein U)
- HSPD1 (heat shock protein family D (Hsp60) member 1)
- PDE4D (phosphodiesterase 4D)
- IFIH1 (interferon induced with helicase C domain 1)
- RPLP0 (ribosomal protein lateral stalk subunit P0)
- RPS12 (ribosomal protein S12)
- MYL12B (myosin light chain 12B)
- VIM (vimentin)
- NCOA7 (nuclear receptor coactivator 7)
- PNPT1 (polyribonucleotide nucleotidyltransferase 1)
- RPS8 (ribosomal protein S8)
- ASH1L (ASH1 like histone lysine methyltransferase)
- IMMP2L (inner mitochondrial membrane peptidase subunit 2)
- PABPC1 (poly(A) binding protein cytoplasmic 1)
- RPS15 (ribosomal protein S15)
- RIMS2 (regulating synaptic membrane exocytosis 2)
- PKM (pyruvate kinase M1/2)
- HNRNPK (heterogeneous nuclear ribonucleoprotein K)
- HNRNPA2B1 (heterogeneous nuclear ribonucleoprotein A2/B1)
- TMBIM6 (transmembrane BAX inhibitor motif containing 6)
- RPLP1 (ribosomal protein lateral stalk subunit P1)
- RBPJ (recombination signal binding protein for immunoglobulin kappa J region)
- LRPPRC (leucine rich pentatricopeptide repeat containing)
- SBF2 (SET binding factor 2)
- BZW1 (basic leucine zipper and W2 domains 1)
- TAS2R14 (taste 2 receptor member 14)
- SYNE2 (spectrin repeat containing nuclear envelope protein 2)
- UBB (ubiquitin B)
- ATP2B1 (ATPase plasma membrane Ca2+ transporting 1)
- NOP58 (NOP58 ribonucleoprotein)
- HMGA1 (high mobility group AT-hook 1)
- ZNF292 (zinc finger protein 292)
- RPS24 (ribosomal protein S24)
- VCL (vinculin)
- TUBA1B (tubulin alpha 1b)
- ADGRG6 (adhesion G protein-coupled receptor G6)
- HNRNPD (heterogeneous nuclear ribonucleoprotein D)
- CENPF (centromere protein F)
- TLK1 (tousled like kinase 1)
- PLSCR1 (phospholipid scramblase 1)
- SINHCAF (SIN3-HDAC complex associated factor)
- ZCCHC7 (zinc finger CCHC-type containing 7)
- BBX (BBX high mobility group box domain containing)
- ZBTB20 (zinc finger and BTB domain containing 20)
- NUCKS1 (nuclear casein kinase and cyclin dependent kinase substrate 1)
- FNDC3B (fibronectin type III domain containing 3B)
- PREPL (prolyl endopeptidase like)
- TCF12 (transcription factor 12)
- TWF1 (twinfilin actin binding protein 1)
- ARL6IP1 (ARL6 interacting reticulophagy regulator 1)
- NUP155 (nucleoporin 155)
- ZC3HAV1 (zinc finger CCCH-type containing, antiviral 1)
- USP34 (ubiquitin specific peptidase 34)
- PDIA6 (protein disulfide isomerase family A member 6)
- RPS21 (ribosomal protein S21)
- PAICS (phosphoribosylaminoimidazole carboxylase and phosphoribosylaminoimidazolesuccinocarboxamide synthase)
- CCT4 (chaperonin containing TCP1 subunit 4)
- GSTP1 (glutathione S-transferase pi 1)
- CAMKMT (calmodulin-lysine N-methyltransferase)
- CDKAL1 (CDKAL1 threonylcarbamoyladenosine tRNA methylthiotransferase)
- DEK (DEK proto-oncogene)
- EXOC4 (exocyst complex component 4)
- H1-3 (H1.3 linker histone, cluster member)
- DCUN1D4 (defective in cullin neddylation 1 domain containing 4)
- TRA2A (transformer 2 alpha homolog)
- BIRC2 (baculoviral IAP repeat containing 2)
- CCT3 (chaperonin containing TCP1 subunit 3)
- PHF20 (PHD finger protein 20)
- EIF2A (eukaryotic translation initiation factor 2A)
- MATR3 (matrin 3)
- MBD5 (methyl-CpG binding domain protein 5)
- BSG (basigin (Ok blood group))
- VDAC1 (voltage dependent anion channel 1)
- PHLDA1 (pleckstrin homology like domain family A member 1)
- GPRC5A (G protein-coupled receptor class C group 5 member A)
- TAPBP (TAP binding protein)
- PDE10A (phosphodiesterase 10A)
- TPT1 (tumor protein, translationally-controlled 1)
- TOP2A (DNA topoisomerase II alpha)
- WDR70 (WD repeat domain 70)

Gene list: Delamanid_NCI-H23
Delamanid perturbation in NCI-H23 cell line (Tahoe Therapeutics)
